Organism: Homo sapiens
Source: Enrichr library LINCS L1000 Chem Pert
Set type: genes differentially expressed after treatment with a drug or compound
Resource: https://clue.io/

Up-regulated or higher (53):
- ABAT (4-aminobutyrate aminotransferase)
- ABCA1 (ATP binding cassette subfamily A member 1)
- ADGRG1 (adhesion G protein-coupled receptor G1)
- AKAP9 (A-kinase anchoring protein 9)
- ATAD2 (ATPase family AAA domain containing 2)
- C6orf62 (chromosome 6 open reading frame 62)
- CAPN10 (calpain 10)
- CAPRIN1 (cell cycle associated protein 1)
- CCDC91 (coiled-coil domain containing 91)
- CCKAR (cholecystokinin A receptor)
- CDHR1 (cadherin related family member 1)
- CDK12 (cyclin dependent kinase 12)
- CRB1 (crumbs cell polarity complex component 1)
- DOCK6 (dedicator of cytokinesis 6)
- DSTNP2 (DSTN pseudogene 2)
- DTNA (dystrobrevin alpha)
- EDA (ectodysplasin A)
- ERLIN1 (ER lipid raft associated 1)
- FGFR4 (fibroblast growth factor receptor 4)
- FN1 (fibronectin 1)
- GABBR2 (gamma-aminobutyric acid type B receptor subunit 2)
- GAD2 (glutamate decarboxylase 2)
- GJB3 (gap junction protein beta 3)
- GNA15 (G protein subunit alpha 15)
- HACD3 (3-hydroxyacyl-CoA dehydratase 3)
- HAVCR1 (hepatitis A virus cellular receptor 1)
- HDC (histidine decarboxylase)
- HEMK1 (HemK methyltransferase 1, mitochondrial release factors N(5)-glutamine)
- IDH3A (isocitrate dehydrogenase (NAD(+)) 3 catalytic subunit alpha)
- IFNGR1 (interferon gamma receptor 1)
- IL6ST (interleukin 6 cytokine family signal transducer)
- INTS9 (integrator complex subunit 9)
- KCNJ12 (potassium inwardly rectifying channel subfamily J member 12)
- NCR1 (natural cytotoxicity triggering receptor 1)
- NFIB (nuclear factor I B)
- NPBWR2 (neuropeptides B and W receptor 2)
- NR0B1 (nuclear receptor subfamily 0 group B member 1)
- NR0B2 (nuclear receptor subfamily 0 group B member 2)
- P2RY2 (purinergic receptor P2Y2)
- PMP22 (peripheral myelin protein 22)
- POLR2I (RNA polymerase II subunit I)
- PTK2B (protein tyrosine kinase 2 beta)
- PTPN21 (protein tyrosine phosphatase non-receptor type 21)
- RARB (retinoic acid receptor beta)
- RENBP (renin binding protein)
- SLC27A3 (solute carrier family 27 member 3)
- SYNGR3 (synaptogyrin 3)
- TLCD3A (TLC domain containing 3A)
- TLE6 (TLE family member 6, subcortical maternal complex member)
- XK (X-linked Kx blood group antigen, Kell and VPS13A binding protein)
- ZNF586 (zinc finger protein 586)
- ZNF783 (zinc finger protein 783)
- ZNHIT2 (zinc finger HIT-type containing 2)

Down-regulated or lower (37):
ACOX1 ADCK2 AIMP2 APOC4 APOOL ARHGEF2 ART3 ASF1B ASGR2 ASH1L ATXN2L BBX BGN BRCA2 CENPM CHAT CHST3 CLTB COLGALT2 CRHR1 CYP2D6 DAXX DDX18 DNAJC22 DYNLL1
EEF1D EGFR FGFR2 IL21R MAN2B1 NOSIP RFX5 SH3BP5 XBP1 ZNF589 ZNF821 ZNF862

Set: CPC006 HEC108 6H-7b-cis-10.0
